TCF3 (DataSet_01_116)
Homo sapiens, KnockTF

Method: differential expression after knockdown or knockout of a transcription factor or cofactor; direction is not given

Most changed genes, in the source's order (500):
CP CYP4Z1 GFPT2 GABRP SERPINB3 C3 ADAMTS1 ANKRD1 SCEL CYP4Z2P FMO6P CRISP3 IL7R INHBA SERPINB4 CALB1 CCN3 CLTRN SEMA7A SOSTDC1 ITGA2 VIM GLIPR1 CGA ST8SIA6
H19 SPRR3 CST7 GPAT3 HMGA2 AREG CHI3L1 TF SLC34A2 AGR2 DEFB1 HEG1 SLCO2A1 SYT11 MSMB SERPINB7 NEXN UPK2 SERPINB2 RERG KPNA7 FMO3 TCF7L1 SLC2A3 IL6R
RCN1 MOGAT2 SLC37A2 SERPINE2 GJA5 XDH C9orf152 LAMC2 SLC16A2 CTNNAL1 PSG2 PROS1 SLAMF7 RNF144B ATP13A5 SMPD1 ALDH1A1 CST6 LYPD1 RNF182 ITGA5 FRK P3H2 NPR3 IL2RG
ERLIN1 CPA2 NPAS2 CDK1 EVI2B GALNT14 TNC SERPINE1 LIF SYT14 CYP4B1 IGFL1 KRT10 NDRG2 FSCN1 DKK1 NPY1R NT5E PLCD3 NUAK1 PRSS23 GLI3 IGFBP5 RGS2 BUB1B
NECAB1 STX7 RANBP3L SLC9A8 HEPHL1 EPGN ZBED2 ABAT SRD5A3 GADD45A PHLDB2 ISLR PI3 MAPRE3 SLC2A12 IGFL4 LAMA3 DCBLD2 GAS6 STC2 CDC25C ATP6V1B1 ATP1B3 MYPN TRIML2
PSMC3IP PDE1C ABCA1 ABCA5 BMPR1A LPAR1 SELENBP1 KRTAP2-1 MAD2L1 TAGLN PGLYRP4 SPRY2 CPA4 GEM ST6GALNAC2 TIMP2 DUSP6 L1CAM ACTBL2 TMEM9B GOLPH3L SEPTIN11 CARNMT1 MAT2B ODAPH
SOCS2 CD274 RAD51AP1 SLC22A15 ZNF404 DGKD CD180 FURIN CYP4X1 KMO DCTPP1 AK5 HMMR RASGEF1C HSDL1 F3 MAMLD1 TMEM40 CTH PM20D2 DUSP10 PIK3R2 UNC5A ANTXR2 NOG
MAPK3 PFKFB2 SELENOP GSTA4 SLC25A40 FRAS1 TP53INP1 KLHL8 LCP1 DNM3 ALDH2 TOP2A RMI1 PAG1 MICAL2 RNF146 CSF1R ANXA2 ADM KRTAP3-1 TNFAIP3 CD14 FN1 NUF2 HIP1R
HOOK1 PLBD1 ATG4D ARRDC3 DYNLRB1 FAM167B EDN2 DDIT4L INA APIP SCD SCCPDH CALHM5 SRPX2 ANOS1 ARHGAP19 KCNK5 SERPINB5 FOSL1 MMP7 AHNAK2 RAB30 ELAPOR1 SCHIP1 FRMD6
CRABP2 SNX17 NNMT YRDC DSE MANBAL MALL GSN ECM1 KLHL15 UBLCP1 EFHC1 CSF3R GAD1 MCOLN3 TMEM86A ANKRD22 C18orf54 QPCT PPP2R5A DCP2 PLAUR PMEPA1 SLITRK6 PLAU
ANK1 DUSP7 EIF4EBP2 FGFBP1 MMP15 SLC19A2 THBS1 MYLK TGFBI PIMREG DUSP14 GJB3 GPD2 FLT1 OLR1 S100A7A GNG11 DAB2 SH3GL1 PIGR FNIP2 MED20 NMNAT2 PDE5A MGLL
NMU ZFP1 PLAGL2 OSMR GDPD3 ADCY9 MAP2K3 KATNAL1 SLC43A2 ATP6V1C2 B4GALT5 NEK2 ADH1C ATP2A2 PLSCR4 LBH TNFSF9 RASGRP3 PPT1 CLMN SLC6A9 PBK RNF152 ANXA9 SLC31A1
IL6 KRT6A DZIP3 TMEM14A MMUT PREPL PIP BDNF DEPDC1 TCHH C5orf34 PTGER2 TLR3 CDCP1 LAMC1 EVI5L LMBRD1 SGO2 MNS1 BARD1 LRRC8B PTGIS GALM HFE BBOX1
LIPH HDAC9 PLPPR2 PPIF TMEM132A LRIG1 PSTPIP2 FBXW5 TCEA3 VPS4B ALG6 CLASP2 SERINC5 IL13RA2 CES1 NCAM1 PACS1 PWWP3B TMPRSS4 C6orf15 DST MATN2 KNL1 CCL28 TM4SF19
LIFR RIOK1 KIF3C GLS OIP5 KIAA1191 RARB ANXA2P1 TIAM2 TMT1A PTGER4 TBC1D17 GNPTAB COL12A1 VNN1 AKR1C2 NEIL3 DLX3 CEP55 GAN H1-5 KREMEN1 KCTD20 NFE2L3 KRT15
SINHCAF PAPSS2 RPGRIP1L PPP1R15A SLC12A2 KIF2C FBXO32 RAB3B FST C19orf33 ID3 LAMB3 KIRREL1 SEMA4A TMPRSS2 BEND6 ID1 HSPA2 NUSAP1 ACADSB PDGFA KBTBD7 HMOX1 IRS2 DLGAP5
SLC46A3 AMIGO2 SLC4A4 CYRIB NCAPG IFITM1 SLC7A2 SPC25 SCPEP1 BUB1 TNFSF10 ZMYM1 TNFRSF10D GRAMD1B GCSH SPHK1 ID2 KRTAP2-4 MITF GBE1 SMOC1 SPRR1B CXCL1 NR2F1 TMEM167B
ISM1 LAMB1 ADRA1B ENTREP1 PPARGC1A PRDM1 ALPK1 RIMS3 SVEP1 DOT1L NLRP10 NCAPH ART3 TGFBR3 KLK14 THNSL1 CMTM3 PLAT RNF125 S100A8 MSRB3 FANCD2 CPD SLC7A11 SLC38A3
BICC1 ME3 CFB CKAP2L NRK MAGI3 STC1 KITLG AKR1B10 MFHAS1 KCNMA1 RORA IFT70B DEPDC1B MTSS2 GPR39 RBM12 CLU SLC13A2 PPP1CB PDK3 ITGB4 SLC39A13 PIP5K1C TADA2A
DENND5B HLA-DMA SNX15 DOCK10 ATP2B4 ARL4C SERPINA1 PIP4P2 NEK7 H1-0 ARHGAP11A INPP4B CSTPP1 SNCAIP RNF167 SBF1 VRK1 SLC16A5 ERCC6L SIM1 PLCH1 WDR35 ADGRL2 POLI FLRT3
